Pemoline-70 mg/kg in CMC-Rat-Liver-3d
Rattus norvegicus, Enrichr library DrugMatrix

Set type: genes differentially expressed in rat or human cells and tissues after a compound
Resource: https://ntp.niehs.nih.gov/drugmatrix/

Up-regulated or higher (308):
Abcb11, Abcb6, Abcc2, Abcc6, Abhd14b, Acaa1b, Acaa2, Acadvl, Acsl1, Acsl4, Acta2, Afg3l2, Ahcy, Aifm1, Akr1d1, Alb, Ap2m1, Apoa5, Apoe, Arf5, Asgr2, Aspg, Tat, Atp1b1, Atp5f1d,
Atp5mc2, Atp6v1c1, Azgp1, Baat, Babam2, Bckdhb, Bri3, Bsg, Btf3, C1qc, C4bpa, C9, Ca5a, Canx, Cavin3, Cd302, Cd36, Cdc42ep4, Cdc50a, Cdo1, Cebpa, CES5, Chka, Ciapin1, Cisd1,
Cldn3, Clec4f, Clk4, Clpp, Clu, Cnot9, Coa5, Col18a1, Comt, Cops4, Cp, Cpb2, Cpn1, Cpq, Cpt1a, Csad, Cth, Ctsc, Ctsd, Ctsl, Cxcl1, Cyb5a, Cycs, Cyp1b1, Cyp2a2,
Cyp2c22, Cyp2c6, Cyp2e1, Cyp51, Cyp7a1, Dcxr, Degs1, Dhrs1, Dio1, Dmgdh, Dnase1l3, Uox, Dpyd, Dpys, Dsp, Dus1l, Echs1, Eif2s1, Eif3g, Eif4a1, Eif5, Emc3, Enc1, Enpp2, Ephx1,
Etf1, Ethe1, F5, Fads1, Fahd2a, Fasn, Fbxw11, Fcna, Fgf9, Fkbp1a, Fmo3, Fmo5, Ftcd, Furin, Gc, Gck, Gda, Gdf15, Gdi2, Gldc, Glmp, Gls2, Gnmt, Grhpr, Grpel1,
Gsta2, Gstm1, Gsta3, Gstt3, H1f0, Haao, Herpud1, Hmgcr, Hmox1, Hoga1, Hpn, Hsd17b2, Hsd17b6, HSD3B, Hsd3b7, Hspb8, Iah1, Igfbp2, Il6r, Itm2c, Ivd, Ivns1abp, Khk, Klf9, Klkb1, Kmt2b,
Kti12, Lamp1, Lamtor1, Ldha, LOC120101643, LOC679725, Lrp11, Lurap1l, Macrod1, Mat1a, Mbd3, Mbl1, Mcee, Mfsd2a, Mgat2, Mgat4b, Mpc1, Mrfap1, Mrpl14, Mrpl17, Mst1, Mtarc2, Mtss1, Mvk, Ncln,
Ndufa5, Ndufb8, Ndufs7, Nedd4, Nedd8, Nherf1, Nipsnap1, Nit1, Npm1, Nr0b2, Nr1i2, Nrbp2, Nubp1, Nudt21, Nudt4, Orm1, Osbpl9, P4hb, Pah, Pbld1, Pccb, Pck1, Pcsk6, Pemt, Pfkfb1,
Pgrmc1, Phb2, Pigr, Pigu, Pkdcc, Pkp2, Plbd2, Plekhf1, Plg, Pmvk, Pnpla2, Polg2, Ppm1b, Ppp1ca, Ppp1cc, Ppp2r1b, Prodh2, Psma1, Psma6, Psmb3, Psmb7, Psmd3, Psme1, Pttg1ip, Puf60,
Pxmp4, Rab11a, Rab29, Rapgef5, Retreg1, RGD1561181, Rheb, Rnf10, Rnf139, Rnf8, Rpl10, Rpl12, Rpl39, Rps10, Rps15, Rps6, Rraga, RT1-Da, Samm50, Sar1b, Sc5d, Scarb1, Sds, Sec22b, Serp1,
Serpina10, Serpina11, Serpina3m, Serpina3n, Serpind1, Serping1, Sertad1, Slc10a1, Slc22a18, Slc22a7, Slc25a10, Slc27a2, Slc2a2, Slc37a4, Slc38a2, Slc38a3, Slc6a13, Slco2b1, Slpi, Smad5, Snx5, Sparc, Spp2, Srd5a1, Srm,
Srsf11, Srsf5, Stat3, Sumo3, Tarbp2, Timm13, Tmed7, Tmem205, Tmem256, Tor1aip1, Tprg1l, Trap1, Tsku, Tst, Txnip, Ube2b, Ube2g2, Ubqln1, Ugdh, UGT1A6, Ung, Uso1, Usp3, Usp38, Vps25,
Vps29, Vtn, Wbp1l, Wbp2, Wdr12, Zfp189, Zfp354a

Down-regulated or lower (292):
Aadac, Aadat, Acadl, Acads, Acat1, Acox2, Acss2, Actr10, Adh1c, Adhfe1, Adora3, Auh, Akr1c14, Akr7a3, Aldh3a2, Aldh6a1, Amacr, Amfr, Ang, Ankrd13c, Ankrd46, Apoa2, Apoc1, As3mt, Asgr1,
Atp5f1a, Atp5f1c, Atp5mc1, Atp5mc3, Atp5mf, Atp5po, Avpr1a, Bcap31, Bkgd, Bud31, C1galt1c1, C2, C3, C4bpb, Ca3, Carhsp1, Ccdc126, Ccl6, Ccni, Cd14, Cd74, Cdh1, Cdh17, Cdipt, Chmp5,
Chordc1, Chpt1, Chst10, Churc1, Cib1, Clpx, Clta, Cnn3, Cops2, Cr1l, Creld2, Cul3, Cxcl12, Cxxc5, Cyp1a2, Cyp2c11, Cyp3a18, Cyp3a23-3a1, Cyp4f6, Depp1, Dnajc9, Eci3, Eef1b2, Ei24, Enpep,
Enpp3, Erlin1, Esd, Etfb, Fabp1, Fabp7, Fam162a, Fbxo9, Fetub, Fgfr2, Fkbp11, Fth1, Fyttd1, G0s2, G6pc1, Gabarap, Gars1, Gbe1, Gcgr, Gch1, Gckr, Gclc, Gclm, Gk, Glod5,
Glrx3, Glul, Gsap, Gucy1b2, Hadh, Havcr1, Hibadh, Hmga2, Hmgb1, Hmgn1, Hp, Hrg, Hsbp1, Hsd17b10, Hspa5, Hspe1, Ibsp, Icam1, Id2, Ifngr1, Inhbe, Insig2, Ip6k1, Isca2, Itih4,
Kank1, Kdelr1, Kdelr2, Pnp, Krcc1, Lamtor2, Ldhal1, Lipc, Lman1, LOC120102456, Lypla1, Lyplal1, Mal2, Man1a1, Manf, Maob, Map2k5, Marchf6, Memo1, Mgat3, Mgmt, Mgst1, Mif, Mpnd, Mrpl15,
Mrpl18, Mrpl27, Mrpl41, Mrps35, Msmo1, Mtarc1, Mtx2, Mxd4, Ndfip1, Ndufa3, Ndufb10, Ndufb5, Ndufb7, Ndufs6, Ndufv2, Nfe2l2, Nfib, Nipsnap3a, Nlgn2, Nlrp6, Nme2, Nop10, Nrep, Nsdhl, Oaf,
Oas1k, Osgin1, Otc, Pabir1, Pacc1, Park7, Pcbp1, Pecr, Perp, Pgam1, Pgk1, Pgrmc2, Plpp3, Pon1, Pon2, Popdc2, Ppp1r3c, Ppp4r1, Prkd3, Prph, Psma4, Psma5, Psmb4, Psme2, Pts,
Pxmp2, Rab38, Rab5if, Ran, Rbbp7, Rbis, Rbp1, Rcbtb2, Retsat, RGD1309362, RGD1565157, Rida, Rnase4, Rnaset2, Rnf130, Rnls, Rpl23, Rpl29, Rpl32, Rpl35a, Rpl6, Rps11, Rps17, Rps19, Rps20,
Rps7-ps20, Rps8, Sdf4, Sdhb, Sdhd, Sec11c, Secisbp2l, Selenof, Selenop, Sert1, Slc25a30, Slc34a2, Slc39a8, Smpd1, Snrpel1, Sod1, Sod2, Son, Sqor, Ssna1, St3gal6, Stac3, Stmn1, Sts, Stt3b,
Sub1, Sult1a1, SULT1C1, Sult1e1, Sult2a1, Sypl1, Tacr1, Tbca, Timm8a1, Tm9sf1, Tmed9, Tmem135, Tmem14c, Tmem150a, Tmem183a, Tmem218, Tmem97, Tpd52l2, Tpt1, Trappc13, Trim5, Tsc22d1, Tspan31, Ttc1, Ttn,
Tubb4b, Txn1, Tyrobp, Ubl3, Ugp2, Upb1, Uqcrh, Urod, Vdac3, Vegfa, Vps51, Vrk3, Xpo7, Ybx3, Zc3h15-ps3, Zfhx4, Zfp36l1
